# CRCGN016_MCF10A.WT.HP_24H:B07

Organism: Homo sapiens
Source: Harmonizome dataset Carcinogenome Chemical Perturbation Carcinogenicity Signatures
Set type: small molecule perturbation
Association: gene-small molecule perturbation associations by differential expression of gene following small molecule perturbation
Measurement: gene expression by L1000 assay

3,3',4,4'-tetrachloro-1,1'-biphenyl 95.43 um perturbation at 24 h in MCF10A.WT.HP (Carcinogenome)

Increased expression (14):
- CCL2 (C-C motif chemokine ligand 2)
- RAB21 (RAB21, member RAS oncogene family)
- SCRN1 (secernin 1)
- DNMT1 (DNA methyltransferase 1)
- RBM6 (RNA binding motif protein 6)
- CRELD2 (CRELD disulfide isomerase 2)
- ABCB6 (ATP binding cassette subfamily B member 6 (LAN blood group))
- SPAG4 (sperm associated antigen 4)
- ELAC2 (elaC ribonuclease Z 2)
- SMIM40 (small integral membrane protein 40)
- ZNF318 (zinc finger protein 318)
- TIMM22 (translocase of inner mitochondrial membrane 22)
- ACAA1 (acetyl-CoA acyltransferase 1)
- SMPD4 (sphingomyelin phosphodiesterase 4)

Decreased expression (20):
PSMB8, PRPF4, PCNA, DNAJA3, HAT1, LYPLA1, RPS6KA1, TMEM230, GADD45G, RPS5, RXYLT1, SLC31A1, TIMM9, MSMO1, ATP6V1G1, YME1L1, ACTR10, BAX, MRPS33, POLE3
